Organism: Mus musculus
Source: Enrichr library HDSigDB Mouse 2021
Set type: gene signatures collected for Huntington's disease research
Resource: https://www.hdinhd.org/

Genes (76):
- Acod1 (aconitate decarboxylase 1)
- Arhgap44 (Rho GTPase activating protein 44)
- Arrdc4 (arrestin domain containing 4)
- Batf2 (basic leucine zipper transcription factor, ATF-like 2)
- Btg1 (BTG anti-proliferation factor 1)
- C1qb (complement component 1, q subcomponent, beta polypeptide)
- C3 (complement component 3)
- Casp4 (caspase 4, apoptosis-related cysteine peptidase)
- Ccl2 (C-C motif chemokine ligand 2)
- Ccl3 (C-C motif chemokine ligand 3)
- Ccl4 (C-C motif chemokine ligand 4)
- Ccl5 (C-C motif chemokine ligand 5)
- Ccnd1 (cyclin D1)
- Cd274 (CD274 antigen)
- Cd40 (CD40 antigen)
- Cd52 (CD52 antigen)
- Cd74 (CD74 antigen (invariant polypeptide of major histocompatibility complex, class II antigen-associated))
- Cish (cytokine inducible SH2-containing protein)
- Csf1 (colony stimulating factor 1 (macrophage))
- Cxcl10 (C-X-C motif chemokine ligand 10)
- Cxcl9 (C-X-C motif chemokine ligand 9)
- Eps8 (EGFR pathway substrate 8)
- Furin (furin, paired basic amino acid cleaving enzyme)
- Gas7 (growth arrest specific 7)
- Gbp2b (guanylate binding protein 2b)
- Gbp5 (guanylate binding protein 5)
- Glipr2 (GLI pathogenesis-related 2)
- Glrx (glutaredoxin)
- Hcar2 (hydroxycarboxylic acid receptor 2)
- Hk3 (hexokinase 3)
- Icam1 (intercellular adhesion molecule 1)
- Id1 (inhibitor of DNA binding 1, HLH protein)
- Ier3 (immediate early response 3)
- Ifit2 (interferon-induced protein with tetratricopeptide repeats 2)
- Ifit3 (interferon-induced protein with tetratricopeptide repeats 3)
- Ifitm1 (interferon induced transmembrane protein 1)
- Ifitm2 (interferon induced transmembrane protein 2)
- Irf1 (interferon regulatory factor 1)
- Irf8 (interferon regulatory factor 8)
- Isg15 (ISG15 ubiquitin-like modifier)
- Lat2 (linker for activation of T cells family, member 2)
- Lgals3bp (lectin, galactoside-binding, soluble, 3 binding protein)
- Lmna (lamin A)
- Mlkl (mixed lineage kinase domain-like)
- Nabp1 (nucleic acid binding protein 1)
- Nupr1 (nuclear protein transcription regulator 1)
- Parp14 (poly (ADP-ribose) polymerase family, member 14)
- Pfpl (pore forming protein-like)
- Phykpl (5-phosphohydroxy-L-lysine phospholyase)
- Pml (promyelocytic leukemia)
- Prkar2b (protein kinase, cAMP dependent regulatory, type II beta)
- Psmb10 (proteasome (prosome, macropain) subunit, beta type 10)
- Psmb9 (proteasome (prosome, macropain) subunit, beta type 9 (large multifunctional peptidase 2))
- Psme1 (proteasome (prosome, macropain) activator subunit 1 (PA28 alpha))
- Rnf19b (ring finger protein 19B)
- Rnf213 (ring finger protein 213)
- S100a11 (S100 calcium binding protein A11)
- Samd9l (sterile alpha motif domain containing 9-like)
- Samhd1 (SAM domain and HD domain, 1)
- Slamf8 (SLAM family member 8)
- Socs2 (suppressor of cytokine signaling 2)
- Socs3 (suppressor of cytokine signaling 3)
- Spata13 (spermatogenesis associated 13)
- Stx11 (syntaxin 11)
- Tap1 (transporter 1, ATP-binding cassette, sub-family B (MDR/TAP))
- Tmem53 (transmembrane protein 53)
- Tnfsf13b (tumor necrosis factor (ligand) superfamily, member 13b)
- Trafd1 (TRAF type zinc finger domain containing 1)
- Trex1 (three prime repair exonuclease 1)
- Triobp (TRIO and F-actin binding protein)
- Tspo (translocator protein)
- Upp1 (uridine phosphorylase 1)
- Usp18 (ubiquitin specific peptidase 18)
- Vim (vimentin)
- Xpr1 (xenotropic and polytropic retrovirus receptor 1)
- Zyx (zyxin)

Gene set: Genes Down-Regulated In ESdM Microglia Vs Primary Microglia PMID23832717
Study: PMID:23832717
